Organism: Homo sapiens
Source: Enrichr library RummaGEO DrugPerturbations 2025
Set type: genes differentially expressed after treatment with a drug or compound
Resource: https://rummageo.com/

Up-regulated or higher (8):
CDH12 TULP2 OTOF CDH22 CDH19 ZBBX WDR87 GAL3ST3

Down-regulated or lower (5):
- CDH4 (cadherin 4)
- AQP8 (aquaporin 8)
- SOSTDC1 (sclerostin domain containing 1)
- PRKCG (protein kinase C gamma)
- THSD7A (thrombospondin type 1 domain containing 7A)

Gene set: GSE145990 1 V 3 IBRUTINIB HUMAN
Study: GSE145990
